Organism: Homo sapiens
Source: Harmonizome dataset CMAP Signatures of Differentially Expressed Genes for Small Molecules
Set type: small molecule perturbation
Association: gene-small molecule associations by differential expression of gene following small molecule perturbation
Measurement: gene expression by microarray

Increased expression (97):
ADM AMOTL2 AQP3 ATF3 ATF7IP AVPI1 BCL6 CACNA1H CCN1 CCN2 CCNL1 CCNT2 CLDN1 CLK1 CLK4 CYP1A1 DCP1A DDIT3 DUSP1 DUSP4 DUSP8 EDN1 EED EFNA1 EGR1
EGR2 EPHA2 EWSR1 FLCN FOS FOSB FOSL2 FOXJ3 GEM H1-4 H1-6 H3C6 H4C3 HBP1 HCFC2 HIC2 HNRNPD HOXC13 ID3 IER2 IFIT1 IL6 ING1 IP6K2 JUN
JUNB KDM6A KLF10 KLF6 KLHL20 KLHL24 LINS1 MAFF MAFG MCL1 MTRF1L NEAT1 NFAT5 NR4A1 NR4A2 OVOL1 PNRC1 PPP1R15A PRKRIP1 PTPN21 RARG RASSF1 RMND5A SERTAD3 SFPQ
SKIL SLC19A2 SLC6A6 SPRY4 SRSF5 STX3 THAP1 TNFRSF10B TRA2A TXNIP UBE2H WEE1 YTHDC1 ZBTB17 ZBTB40 ZBTB43 ZEB1 ZFP36 ZMYM5 ZNF335 ZNF654 ZNF750

Decreased expression (100):
- PIK3R1 (phosphoinositide-3-kinase regulatory subunit 1)
- GEMIN4 (gem nuclear organelle associated protein 4)
- MKKS (MKKS centrosomal shuttling protein)
- TBC1D31 (TBC1 domain family member 31)
- TRAPPC11 (trafficking protein particle complex subunit 11)
- EEF2KMT (eukaryotic elongation factor 2 lysine methyltransferase)
- ASB13 (ankyrin repeat and SOCS box containing 13)
- LINC00339 (long independently transcribed non-coding RNA 339)
- ZBTB3 (zinc finger and BTB domain containing 3)
- GALNT14 (polypeptide N-acetylgalactosaminyltransferase 14)
- SACS (sacsin molecular chaperone)
- PUS7L (pseudouridine synthase 7 like)
- APPL1 (adaptor protein, phosphotyrosine interacting with PH domain and leucine zipper 1)
- TRIM45 (tripartite motif containing 45)
- TNFRSF21 (TNF receptor superfamily member 21)
- RPP40 (ribonuclease P/MRP subunit p40)
- FAN1 (FANCD2 and FANCI associated nuclease 1)
- IDH1 (isocitrate dehydrogenase (NADP(+)) 1)
- RRS1 (regulator of ribosome synthesis 1)
- CSK (C-terminal Src kinase)
- SPATA7 (spermatogenesis associated 7)
- ZNF239 (zinc finger protein 239)
- TRIM16 (tripartite motif containing 16)
- BBX (BBX high mobility group box domain containing)
- ZBED8 (zinc finger BED-type containing 8)
- NUDT6 (nudix hydrolase 6)
- PCF11 (PCF11 cleavage and polyadenylation factor subunit)
- XBP1 (X-box binding protein 1)
- ZNF623 (zinc finger protein 623)
- ADAT1 (adenosine deaminase tRNA specific 1)
- ARMCX1 (armadillo repeat containing X-linked 1)
- FADD (Fas associated via death domain)
- ZC3H4 (zinc finger CCCH-type containing 4)
- POGK (pogo transposable element derived with KRAB domain)
- DNAAF2 (dynein axonemal assembly factor 2)
- DET1 (DET1 partner of COP1 E3 ubiquitin ligase)
- ZCCHC2 (zinc finger CCHC-type containing 2)
- ANKRD46 (ankyrin repeat domain 46)
- METTL13 (methyltransferase 13, eEF1A N-terminus and K55)
- AMIGO2 (adhesion molecule with Ig like domain 2)
- GEMIN6 (gem nuclear organelle associated protein 6)
- TRIM27 (tripartite motif containing 27)
- EMC2 (ER membrane protein complex subunit 2)
- SUV39H2 (SUV39H2 histone lysine methyltransferase)
- KLHL27 (kelch like family member 27)
- CBR4 (carbonyl reductase 4)
- PAAF1 (proteasomal ATPase associated factor 1)
- ZBTB24 (zinc finger and BTB domain containing 24)
- RSAD1 (radical S-adenosyl methionine domain containing 1)
- ZXDC (ZXD family zinc finger C)
- MKS1 (MKS transition zone complex subunit 1)
- PPP1R3D (protein phosphatase 1 regulatory subunit 3D)
- PALB2 (partner and localizer of BRCA2)
- GOLGA5 (golgin A5)
- ECHDC3 (enoyl-CoA hydratase domain containing 3)
- MACROH2A2 (macroH2A.2 histone)
- PDZRN3 (PDZ domain containing ring finger 3)
- ERCC6L (ERCC excision repair 6 like DNA helicase)
- KRCC1 (lysine rich coiled-coil 1)
- ZBED1 (zinc finger BED-type containing 1)
- ROBO1 (roundabout guidance receptor 1)
- STARD7 (StAR related lipid transfer domain containing 7)
- BAP1 (BRCA1 associated deubiquitinase 1)
- TFB1M (transcription factor B1, mitochondrial)
- PTK6 (protein tyrosine kinase 6)
- XPA (XPA, DNA damage recognition and repair factor)
- THNSL1 (threonine synthase like 1)
- PAGR1 (PAXIP1 associated glutamate rich protein 1)
- HPS6 (HPS6 biogenesis of lysosomal organelles complex 2 subunit 3)
- NDST2 (N-deacetylase and N-sulfotransferase 2)
- GTF2E1 (general transcription factor IIE subunit 1)
- NLK (nemo like kinase)
- CANT1 (calcium activated nucleotidase 1)
- RDH14 (retinol dehydrogenase 14)
- FAM86B1 (family with sequence similarity 86 member B1 (gene/pseudogene))
- POLR3B (RNA polymerase III subunit B)
- CDKN2C (cyclin dependent kinase inhibitor 2C)
- OSGEPL1 (O-sialoglycoprotein endopeptidase like 1)
- HIRIP3 (HIRA interacting protein 3)
- BRINP3 (BMP/retinoic acid inducible neural specific 3)
- TMA16 (translation machinery associated 16 homolog)
- TRMT1L (tRNA methyltransferase 1L)
- WDR3 (WD repeat domain 3)
- RHOBTB1 (Rho related BTB domain containing 1)
- SLC33A1 (solute carrier family 33 member 1)
- TXNRD3 (thioredoxin reductase 3)
- S100PBP (S100P binding protein)
- MPPED2 (metallophosphoesterase domain containing 2)
- ZNF248 (zinc finger protein 248)
- EIF2B3 (eukaryotic translation initiation factor 2B subunit gamma)
- ZNF23 (zinc finger protein 23)
- MCM3AP-AS1 (MCM3AP antisense RNA 1)
- TRMT61B (tRNA methyltransferase 61B)
- ZIC1 (Zic family zinc finger 1)
- ASPSCR1 (ASPSCR1 tether for SLC2A4, UBX domain containing)
- FANCF (FA complementation group F)
- CBR3 (carbonyl reductase 3)
- TSEN2 (tRNA splicing endonuclease subunit 2)
- MEIS1 (Meis homeobox 1)
- OCEL1 (occludin/ELL domain containing 1)

Gene list: ouabain-5026
